Gene list: CPC019 VCAP 24H-BRD-K51454562-10.0
Species: Homo sapiens
Database: Enrichr library LINCS L1000 Chem Pert
Set type: genes differentially expressed after treatment with a drug or compound
Resource: https://clue.io/

Up-regulated or higher (25):
BNC2, BLK, DENR, RSU1, NPM1, CCDC144A, ASMT, ASPN, IQGAP1, CDKN2D, FASTKD1, DSC3, AXIN1, CDK1, PLS1, VCL, AKT1, MROH9, AMZ2, TDRD3, FGA, BBS9, CASP10, KNL1, CRB1

Down-regulated or lower (22):
- CALCRL (calcitonin receptor like receptor)
- IMPDH1 (inosine monophosphate dehydrogenase 1)
- DDX28 (DEAD-box helicase 28)
- TBC1D1 (TBC1 domain family member 1)
- WSB2 (WD repeat and SOCS box containing 2)
- XK (X-linked Kx blood group antigen, Kell and VPS13A binding protein)
- BFSP1 (beaded filament structural protein 1)
- DYRK1B (dual specificity tyrosine phosphorylation regulated kinase 1B)
- DTX2 (deltex E3 ubiquitin ligase 2)
- ADSS2 (adenylosuccinate synthase 2)
- KRIT1 (KRIT1 ankyrin repeat containing)
- BAHCC1 (BAH domain and coiled-coil containing 1)
- CTTN (cortactin)
- AKAP13 (A-kinase anchoring protein 13)
- PKLR (pyruvate kinase L/R)
- SPEN (spen family transcriptional repressor)
- TAF4 (TATA-box binding protein associated factor 4)
- LIN7A (lin-7 cell polarity scaffold A)
- NPEPL1 (aminopeptidase like 1)
- APOOL (apolipoprotein O like)
- WNT7A (Wnt family member 7A)
- COPS7B (COP9 signalosome subunit 7B)
